Organism: Homo sapiens
Source: Harmonizome dataset Carcinogenome Chemical Perturbation Carcinogenicity Signatures
Set type: small molecule perturbation
Association: gene-small molecule perturbation associations by differential expression of gene following small molecule perturbation
Measurement: gene expression by L1000 assay

Increased expression (209):
PMM2, P4HTM, USP6NL, MEST, CREB1, TXNRD1, PPARG, SLC27A3, IKZF1, PTK2, ZNF589, SHB, EPHA3, RRS1, ABHD4, SYNGAP1, CORO1A, NUP133, IKBKE, CHAC1, TIAM1, ETS1, MMP2, GNAT3, BAD,
FCHO1, CLPX, SFTPB, HMOX1, DIPK1A, NIT1, JADE2, NTN1, ZNF154, EGF, UCP1, STIP1, SSX1, ZIC3, EPHA5, TLR8, IFNAR1, PSORS1C1, AMIGO2, ALDH7A1, ANKRD10, CTNNBIP1, DFFA, CPSF4, TRIB3,
CRYBA1, LFNG, TLX3, LOC100996750, TGFB2, GJA9, PTPRJ, GPR65, VPS28, GLRA1, NT5DC2, ABL1, SRC, HCN4, TDRKH, CNTNAP2, IL2RB, SACM1L, MPIG6B, TAS2R9, NR1H2, MC3R, ZNF282, XDH, GPR18,
CAPN11, AP4E1, HOXB8, HTR1D, KCNK13, GNG13, ZNG1A, LCOR, GIPR, PTTG2, WNT3, KRTAP9-9, MCHR1, POM121L2, H2BC17, ZNF407, LINC02854, FOXB1, ACR, TMC5, TLK2, ZNF34, IL10, OR1A2, ATP11B,
HCRTR1, ZNF585B, PPP1R17, PRDM13, SSX4B, XCR1, TRPC5, PITPNM3, CIAO3, RAB3B, IMPG1, MAGEC3, TESK1, NPDC1, PSKH1, ACOXL, CCDC82, CABP2, MYC, PSTPIP1, IL1A, ICE1, TENT4A, MLNR, CDK3,
EIF2D, FGF16, HS3ST3B1, CASS4, TTC21B, LCN2, SLC15A3, HSPB6, RXFP3, SLFN12, PRR15L, GNRH1, USP53, LAIR2, GCM1, OR7A10, BUB1B, ANTXR1, TRPC4, TLR4, RTL8C, SLC18A2, CLEC10A, GJA5, PLA2R1,
PRKG2, ATP8B3, CUL1, SLC24A4, OR2F1, SOX14, SRY, TEF, CD86, ZNF202, CD1D, SCRT1, FN3K, PRKCE, WWC3, IL26, H2BC21, USPL1, FZD1, TFAP2A, B3GALT2, LILRA5, PACC1, PSG3, DYNC1LI2,
CHRNB4, FOXE3, KIFC3, KAT2A, RAB35, SCNN1D, GSC2, BPY2B, UBASH3A, PBOV1, IFNA8, ZNF674, AKAP17A, RASA2, NABP1, CLEC2D, SAA2, GPR173, ZNF780B, PLA2G2F, SUV39H2, SSX2, DIAPH3, SLC8A1, GPR68,
IL11RA, KCNE1, TLL1, LGR4, NEUROD4, CLCN4, PSD4, MARK2, SCN9A

Decreased expression (88):
- BPHL (biphenyl hydrolase like)
- ADI1 (acireductone dioxygenase 1)
- SCAND1 (SCAN domain containing 1)
- GLOD4 (glyoxalase domain containing 4)
- C2CD5 (C2 calcium dependent domain containing 5)
- CCNH (cyclin H)
- SPAG4 (sperm associated antigen 4)
- CAB39 (calcium binding protein 39)
- GRWD1 (glutamate rich WD repeat containing 1)
- NGRN (neugrin, neurite outgrowth associated)
- LDHD (lactate dehydrogenase D)
- PCNA (proliferating cell nuclear antigen)
- LSM6 (LSM6 homolog, U6 small nuclear RNA and mRNA degradation associated)
- MRPS2 (mitochondrial ribosomal protein S2)
- GNAS (GNAS complex locus)
- ST6GALNAC2 (ST6 N-acetylgalactosaminide alpha-2,6-sialyltransferase 2)
- APOE (apolipoprotein E)
- ETFB (electron transfer flavoprotein subunit beta)
- ACAA1 (acetyl-CoA acyltransferase 1)
- PTPRK (protein tyrosine phosphatase receptor type K)
- HEATR1 (HEAT repeat containing 1)
- CASP7 (caspase 7)
- XPNPEP1 (X-prolyl aminopeptidase 1)
- FOS (Fos proto-oncogene, AP-1 transcription factor subunit)
- DCK (deoxycytidine kinase)
- ICAM3 (intercellular adhesion molecule 3)
- PSMG1 (proteasome assembly chaperone 1)
- TBC1D31 (TBC1 domain family member 31)
- TCEAL4 (transcription elongation factor A like 4)
- ENOPH1 (enolase-phosphatase 1)
- NUP93 (nucleoporin 93)
- VAT1 (vesicle amine transport 1)
- BRCA1 (BRCA1 DNA repair associated)
- THAP11 (THAP domain containing 11)
- ARHGAP1 (Rho GTPase activating protein 1)
- SLC35F2 (solute carrier family 35 member F2)
- MPC1 (mitochondrial pyruvate carrier 1)
- CDK4 (cyclin dependent kinase 4)
- TCTN1 (tectonic family member 1)
- CUEDC2 (CUE domain containing 2)
- DDB2 (damage specific DNA binding protein 2)
- DECR1 (2,4-dienoyl-CoA reductase 1)
- CSK (C-terminal Src kinase)
- OXA1L (OXA1L mitochondrial inner membrane insertase)
- EDEM1 (ER degradation enhancing alpha-mannosidase like protein 1)
- CRELD2 (CRELD disulfide isomerase 2)
- MOK (MOK protein kinase)
- PPP2R3C (protein phosphatase 2 regulatory subunit B''gamma)
- FABP5 (fatty acid binding protein 5)
- NOLC1 (nucleolar and coiled-body phosphoprotein 1)
- RWDD2B (RWD domain containing 2B)
- NFKBIA (NFKB inhibitor alpha)
- BTBD1 (BTB domain containing 1)
- EAPP (E2F associated phosphoprotein)
- RPIA (ribose 5-phosphate isomerase A)
- TM9SF2 (transmembrane 9 superfamily member 2)
- CRYZ (crystallin zeta)
- POLR2I (RNA polymerase II subunit I)
- SLC25A13 (solute carrier family 25 member 13)
- ETNK1 (ethanolamine kinase 1)
- CARMIL1 (capping protein regulator and myosin 1 linker 1)
- DYNLT3 (dynein light chain Tctex-type 3)
- POLDIP2 (DNA polymerase delta interacting protein 2)
- RALA (RAS like proto-oncogene A)
- CDC20 (cell division cycle 20)
- RELB (RELB proto-oncogene, NF-kB subunit)
- PEX11A (peroxisomal biogenesis factor 11 alpha)
- SS18L2 (SS18 like 2)
- PCCB (propionyl-CoA carboxylase subunit beta)
- DAPL1 (death associated protein like 1)
- RPL26L1 (ribosomal protein L26 like 1)
- LGMN (legumain)
- MRPS16 (mitochondrial ribosomal protein S16)
- SNF8 (SNF8 subunit of ESCRT-II)
- CUTC (cutC copper transporter)
- LAGE3 (L antigen family member 3)
- CIB1 (calcium and integrin binding 1)
- CNDP2 (carnosine dipeptidase 2)
- SNRPG (small nuclear ribonucleoprotein polypeptide G)
- HMGA2 (high mobility group AT-hook 2)
- RBKS (ribokinase)
- PECR (peroxisomal trans-2-enoyl-CoA reductase)
- ANXA7 (annexin A7)
- NPTX2 (neuronal pentraxin 2)
- TOP2B (DNA topoisomerase II beta)
- CTNNB1 (catenin beta 1)
- SDHB (succinate dehydrogenase complex iron sulfur subunit B)
- HDAC2 (histone deacetylase 2)

Set: CRCGN014_HEPG2_3H:L01
2-chloroacetophenone 40.4 um perturbation at 3 h in HEPG2 (Carcinogenome)
